SH3GL1
Homo sapiens, Harmonizome dataset CM4AI KOLF21J CRISPRi Gene Perturbation Atlas

SH3-domain GRB2-like 1. This gene encodes a member of the endophilin family of Src homology 3 domain-containing proteins. The encoded protein is involved in endocytosis and may also play a role in the cell cycle. Overexpression of this gene may play a role in leukemogenesis, and the encoded protein has been implicated in acute myeloid leukemia as a fusion partner of the myeloid-lymphoid leukemia protein. Pseudogenes of this gene are located on the long arm of chromosomes 11 and 17. Alternatively spliced transcript variants encoding multiple isoforms have been observed for this gene. [provided by RefSeq, Jan 2011] (NCBI Entrez Gene Database, 6455)

Set type: gene perturbation
Association: gene-gene perturbation associations by differential expression of gene A following perturbation of gene B
Measurement: gene expression by RNA-seq

Increased expression (244):
GNMT, NHLRC1, MESP1, LRRC19, BTNL8, EBF2, ALOX15, CHRNB3, MROH5, KLF1, DMBX1, KLHDC8A, NLRP1, SCUBE2, TPSB2, FOSB, TACSTD2, PLEKHG7, ESPNL, GGTA1, MEP1B, FAM81B, RTL5, BSND, CD1C,
TMEM176A, SPDYE6, P2RY6, P2RY8, SLC26A4, COL20A1, SLC6A19, RNF151, NDRG1, GJA4, HCRTR1, BTLA, PGBDF, TDRD6, STX11, CRIP1, MEIKIN, NAA11, CRYGB, CPLX4, TMC2, SPACA4, TRPV3, NRROS, ADGB,
TMEM191B, GJB3, PDE7B, MBD3L3, PAX3, GFAP, GABRA6, ARSF, BRINP3, OIT3, LOC124900192, ROPN1B, TRAPPC3L, ALX4, ELOVL3, OR2T8, SPRR2G, ABCC12, ASB4, PLG, TMOD4, SELP, SPMIP1, STRIT1, GREP1,
MINDY4B, GSG1L2, H2BC3, MINAR2, MYOCOS, BDKRB2, TSPAN8, CFC1, RSPH14, DNASE2B, TMEM235, NR1I3, VSX2, MAGEB3, OAS2, RLBP1, PRR4, PGLYRP2, RGS21, OR51M1, UBE2QL1, LRRN4CL, PRG4, LGSN, PABPC1L2B,
ABHD15, C7orf57, LBHD1, HS3ST6, SLITRK1, NPBWR1, APOC4, TRIM55, VCAM1, EMP1, APOL6, IL1B, TMEM86A, PIK3R6, MAPK8IP2, THEM5, PPP1R14C, SLC11A1, WFDC9, KCNC2, SEMG1, CALML6, ZSCAN4, NOG, TMIGD2,
C18orf63, CXCR5, STMND1, MAEL, PLGLB1, FNDC8, BAIAP3, TMEM156, PHACTR3, TEX38, RIBC1, MGP, ETV3L, GPT, PODN, TTC22, KRTAP13-4, TRIML1, VMO1, TMEM132C, HES2, GOLGA8M, FOXP3, GALP, CTSS,
SPATA9, FBXO40, APBB3, CHRNA6, ASTL, NLRP3, OCM, ZC3H11B, TMEM31, FSTL3, SERTM1, NPHP3, TOX2, UCMA, BBLN, CUL3, COL5A3, ZFYVE28, MAX, REST, FMO1, CFAP73, RAB40A, ADRA2A, NAP1L5,
GNAT2, HPGD, ARHGAP11B, PROC, ZC2HC1A, ORMDL2, ARCN1, RDH11, NHLH1, OTULINL, RPS6KB1, ABHD1, PTGDR, LOC112694756, MIS12, CYP27C1, MAGED1, PNKP, PIGV, PCSK4, H3C4, NEK11, PTPN6, CAPN2, ZSWIM1,
RPL38, TMEM50A, ATP8B1, SLC37A2, ZFYVE1, LMOD2, USP54, GABRB2, DGAT2L6, EXO1, TNFSF9, DLEC1, HIPK1, PPP1R14B, CENPN, POLR3A, SETD2, LRP12, ZNF875, ZNF514, ZNF823, PLOD1, AAGAB, AHNAK, TLCD1,
ASNSD1, CD276, DLC1, MMP2, COA8, PCED1B, ZNF250, SYT3, LTBP2, FBXO22, RYR2, H1-10, NAA25, TESMIN, ATP11A, LEMD1, COQ10A, KCTD1, GMPR2

Decreased expression (122):
WNT5A EBF3 C1QTNF3 ZBTB16 NIPSNAP3B ATG4A ABCG4 XKR3 NOS2 DEFB134 SP140 LEF1 RIMBP2 RGS22 VCX3B ARMC12 C17orf78 PEAR1 AKAP14 PNOC WDR87 CA1 SIX1 KLHL35 ZNF98
MFAP5 NPPC SYNPO2L KCNK2 VWC2L SLC2A2 SPMIP8 ISLR2 BCO1 TEKT5 ERVV-2 SCNN1D GPR35 RPS21-DT RAG2 ASIC4 SIDT1 DPRX AQP3 ART1 PRDM6 MASP2 PIWIL2 ZNF784 MCOLN1
COG8 SRRM3 SNX8 FRAT1 RAB9B GPR78 OVGP1 DCLK2 PGAP6 CLINT1 TSSK3 JKAMP METTL5 RAB10 OTUD5 BCR DDX55 SLC26A2 ZNF415 MTM1 PCDH17 EFHB FREM3 MAMLD1 ERP29
PLEKHF1 FLT4 CYB561A3 PTRHD1 ASS1 SPMIP4 GLB1L2 APP-DT KCNC4 PCID2 TM7SF2 CCDC81 BTN2A2 IDH3A CSAD SRCAP ZMYM1 LSM2 TCEANC FRZB COMMD8 TMEM102 ARMCX6 MEIOB MROH6
SKIC8 FAR1 SAXO6 GRIP1 BEX2 ZNF766 PET117 CHRM5 KCNIP1 SARM1 CSNK2B SLC39A11 GABPB1 ABCA2 CKAP4 FRMD3 WFS1 UBE2H SPACA6 ALG9 LRRC28 LUZP1
